# Tolmetin_CHP-212

Organism: Homo sapiens
Source: Harmonizome dataset Tahoe Therapeutics Tahoe 100M Perturbation Atlas
Set type: drug perturbation
Association: gene-drug perturbation associations by differential expression of gene following drug perturbation
Measurement: gene expression by RNA-seq

Tolmetin perturbation in CHP-212 cell line (Tahoe Therapeutics)

Increased expression (100):
- HSP90AB1 (heat shock protein 90 alpha family class B member 1)
- DDX1 (DEAD-box helicase 1)
- HSP90AA1 (heat shock protein 90 alpha family class A member 1)
- MEF2A (myocyte enhancer factor 2A)
- PTMA (prothymosin alpha)
- MYH9 (myosin heavy chain 9)
- SEPTIN9 (septin 9)
- HELZ (helicase with zinc finger)
- RPS6 (ribosomal protein S6)
- GBE1 (1,4-alpha-glucan branching enzyme 1)
- FAM13A (family with sequence similarity 13 member A)
- PKM (pyruvate kinase M1/2)
- PABPC1 (poly(A) binding protein cytoplasmic 1)
- HSPD1 (heat shock protein family D (Hsp60) member 1)
- RPL23 (ribosomal protein L23)
- VIM (vimentin)
- RBPJ (recombination signal binding protein for immunoglobulin kappa J region)
- TMSB10 (thymosin beta 10)
- NPM1 (nucleophosmin 1)
- DPH6 (diphthamine biosynthesis 6)
- PGK1 (phosphoglycerate kinase 1)
- HNRNPA2B1 (heterogeneous nuclear ribonucleoprotein A2/B1)
- HSP90B1 (heat shock protein 90 beta family member 1)
- ASPH (aspartate beta-hydroxylase)
- RPS12 (ribosomal protein S12)
- EIF1 (eukaryotic translation initiation factor 1)
- RPS3 (ribosomal protein S3)
- RPL37A (ribosomal protein L37a)
- B2M (beta-2-microglobulin)
- RPL3 (ribosomal protein L3)
- SET (SET nuclear proto-oncogene)
- ITPRID2 (ITPR interacting domain containing 2)
- FTL (ferritin light chain)
- RPS19 (ribosomal protein S19)
- PCBP2 (poly(rC) binding protein 2)
- NUP58 (nucleoporin 58)
- NAP1L1 (nucleosome assembly protein 1 like 1)
- TPI1 (triosephosphate isomerase 1)
- CSDE1 (cold shock domain containing E1)
- ANKRD11 (ankyrin repeat domain 11)
- CDH2 (cadherin 2)
- ENO1 (enolase 1)
- SPTBN1 (spectrin beta, non-erythrocytic 1)
- HSPA8 (heat shock protein family A (Hsp70) member 8)
- NDRG1 (N-myc downstream regulated 1)
- RPL35A (ribosomal protein L35a)
- RPL34 (ribosomal protein L34)
- RPS2 (ribosomal protein S2)
- HDGF (heparin binding growth factor)
- HNRNPA1 (heterogeneous nuclear ribonucleoprotein A1)
- TPM3 (tropomyosin 3)
- MACF1 (microtubule actin crosslinking factor 1)
- TOP1 (DNA topoisomerase I)
- NUCKS1 (nuclear casein kinase and cyclin dependent kinase substrate 1)
- EEF2 (eukaryotic translation elongation factor 2)
- YWHAG (tyrosine 3-monooxygenase/tryptophan 5-monooxygenase activation protein gamma)
- AKAP12 (A-kinase anchoring protein 12)
- ENAH (ENAH actin regulator)
- ACTG1 (actin gamma 1)
- KTN1 (kinectin 1)
- EIF4A1 (eukaryotic translation initiation factor 4A1)
- RPLP1 (ribosomal protein lateral stalk subunit P1)
- CENPF (centromere protein F)
- RPL7A (ribosomal protein L7a)
- HILPDA (hypoxia inducible lipid droplet associated)
- EEF1G (eukaryotic translation elongation factor 1 gamma)
- RPS17 (ribosomal protein S17)
- PDIA3 (protein disulfide isomerase family A member 3)
- LRRFIP1 (LRR binding FLII interacting protein 1)
- HMGA2 (high mobility group AT-hook 2)
- PRRC2C (proline rich coiled-coil 2C)
- DNAJC5 (DnaJ heat shock protein family (Hsp40) member C5)
- CCNY (cyclin Y)
- POTEF (POTE ankyrin domain family member F)
- TOP2A (DNA topoisomerase II alpha)
- RPL31 (ribosomal protein L31)
- RPL26 (ribosomal protein L26)
- BNIP3L (BCL2 interacting protein 3 like)
- BCAT1 (branched chain amino acid transaminase 1)
- RPL27 (ribosomal protein L27)
- KDM3A (lysine demethylase 3A)
- WDR45B (WD repeat domain 45B)
- LIMCH1 (LIM and calponin homology domains 1)
- NAV2 (neuron navigator 2)
- NAMPT (nicotinamide phosphoribosyltransferase)
- PPFIBP1 (PPFIB scaffold protein 1)
- HMGB2 (high mobility group box 2)
- UBA6 (ubiquitin like modifier activating enzyme 6)
- NES (nestin)
- RPL18 (ribosomal protein L18)
- PALM2AKAP2 (PALM2 and AKAP2 fusion)
- SMURF2 (SMAD specific E3 ubiquitin protein ligase 2)
- JPT1 (Jupiter microtubule associated homolog 1)
- PPP1R15A (protein phosphatase 1 regulatory subunit 15A)
- CTNNB1 (catenin beta 1)
- UACA (uveal autoantigen with coiled-coil domains and ankyrin repeats)
- SCG2 (secretogranin II)
- NFE2L1 (NFE2 like bZIP transcription factor 1)
- APP (amyloid beta precursor protein)
- VEGFA (vascular endothelial growth factor A)

Decreased expression (100):
- IGF2 (insulin like growth factor 2)
- LSAMP (limbic system associated membrane protein)
- LGR5 (leucine rich repeat containing G protein-coupled receptor 5)
- VCL (vinculin)
- NRG1 (neuregulin 1)
- TPST1 (tyrosylprotein sulfotransferase 1)
- SYT1 (synaptotagmin 1)
- TCF7L2 (transcription factor 7 like 2)
- EXT1 (exostosin glycosyltransferase 1)
- RBMS3 (RNA binding motif single stranded interacting protein 3)
- NCAM2 (neural cell adhesion molecule 2)
- LINGO2 (leucine rich repeat and Ig domain containing 2)
- FRMD4A (FERM domain containing 4A)
- MBD5 (methyl-CpG binding domain protein 5)
- LRFN5 (leucine rich repeat and fibronectin type III domain containing 5)
- KLHL13 (kelch like family member 13)
- COL4A5 (collagen type IV alpha 5 chain)
- AOPEP (aminopeptidase O (putative))
- NALF1 (NALCN channel auxiliary factor 1)
- PTPRD (protein tyrosine phosphatase receptor type D)
- ZSWIM6 (zinc finger SWIM-type containing 6)
- PSD3 (pleckstrin and Sec7 domain containing 3)
- FNDC3A (fibronectin type III domain containing 3A)
- SIK2 (salt inducible kinase 2)
- TMTC2 (transmembrane O-mannosyltransferase targeting cadherins 2)
- ADAMTS9 (ADAM metallopeptidase with thrombospondin type 1 motif 9)
- PLPP1 (phospholipid phosphatase 1)
- BCAS3 (BCAS3 microtubule associated cell migration factor)
- GLCCI1 (glucocorticoid induced 1)
- TLE4 (TLE family member 4, transcriptional corepressor)
- DLC1 (DLC1 Rho GTPase activating protein)
- CACNA2D1 (calcium voltage-gated channel auxiliary subunit alpha2delta 1)
- ARID5B (AT-rich interaction domain 5B)
- MEIS2 (Meis homeobox 2)
- ZNF804A (zinc finger protein 804A)
- BPTF (bromodomain PHD finger transcription factor)
- COL3A1 (collagen type III alpha 1 chain)
- CACNB2 (calcium voltage-gated channel auxiliary subunit beta 2)
- IGF1R (insulin like growth factor 1 receptor)
- FAM107B (family with sequence similarity 107 member B)
- GREM2 (gremlin 2, DAN family BMP antagonist)
- TRIB2 (tribbles pseudokinase 2)
- VMP1 (vacuole membrane protein 1)
- NPAS2 (neuronal PAS domain protein 2)
- ZBTB20 (zinc finger and BTB domain containing 20)
- STAT3 (signal transducer and activator of transcription 3)
- TENT5A (terminal nucleotidyltransferase 5A)
- RNF213 (ring finger protein 213)
- PRKCA (protein kinase C alpha)
- COL1A1 (collagen type I alpha 1 chain)
- PDE10A (phosphodiesterase 10A)
- TRPS1 (transcriptional repressor GATA binding 1)
- TPM1 (tropomyosin 1)
- PLEKHA5 (pleckstrin homology domain containing A5)
- NCOA7 (nuclear receptor coactivator 7)
- RALYL (RALY RNA binding protein like)
- CD55 (CD55 molecule (Cromer blood group))
- CNTN4 (contactin 4)
- HAND2 (heart and neural crest derivatives expressed 2)
- PLCB1 (phospholipase C beta 1)
- STK38L (serine/threonine kinase 38 like)
- ADAMTS1 (ADAM metallopeptidase with thrombospondin type 1 motif 1)
- FMN1 (formin 1)
- FNDC3B (fibronectin type III domain containing 3B)
- GAB2 (GRB2 associated binding protein 2)
- RIGI (RNA sensor RIG-I)
- CDH10 (cadherin 10)
- ZC3H11A (zinc finger CCCH-type containing 11A)
- CEMIP (cell migration inducing hyaluronidase 1)
- ADARB1 (adenosine deaminase RNA specific B1)
- NRIP1 (nuclear receptor interacting protein 1)
- SYNPO2 (synaptopodin 2)
- NBEA (neurobeachin)
- TANC1 (tetratricopeptide repeat, ankyrin repeat and coiled-coil containing 1)
- ANKS1B (ankyrin repeat and sterile alpha motif domain containing 1B)
- PDZRN3 (PDZ domain containing ring finger 3)
- MAPK10 (mitogen-activated protein kinase 10)
- UNC5C (unc-5 netrin receptor C)
- ANTXR1 (ANTXR cell adhesion molecule 1)
- EXOC4 (exocyst complex component 4)
- ARHGAP24 (Rho GTPase activating protein 24)
- CADM1 (cell adhesion molecule 1)
- PTPN13 (protein tyrosine phosphatase non-receptor type 13)
- STXBP5 (syntaxin binding protein 5)
- ITPR2 (inositol 1,4,5-trisphosphate receptor type 2)
- B3GALT1 (beta-1,3-galactosyltransferase 1)
- GPATCH8 (G-patch domain containing 8)
- PTPRK (protein tyrosine phosphatase receptor type K)
- SLIT2 (slit guidance ligand 2)
- NREP (neuronal regeneration related protein)
- TNFRSF19 (TNF receptor superfamily member 19)
- PBX1 (PBX homeobox 1)
- NUFIP2 (nuclear FMR1 interacting protein 2)
- AKT3 (AKT serine/threonine kinase 3)
- PDE3A (phosphodiesterase 3A)
- PCNX1 (pecanex 1)
- AEBP2 (AE binding protein 2)
- SH3PXD2B (SH3 and PX domains 2B)
- LPP (LIM domain containing preferred translocation partner in lipoma)
- NRP1 (neuropilin 1)
